Organism: Homo sapiens
Source: Harmonizome dataset Tahoe Therapeutics Tahoe 100M Perturbation Atlas
Set type: drug perturbation
Association: gene-drug perturbation associations by differential expression of gene following drug perturbation
Measurement: gene expression by RNA-seq

Increased expression (100):
KMT2E FMN1 FTH1 COPA PRRC2C SERPINE2 MYO1E IMMP2L MGAT5 LUC7L3 EGFR TOP1 ERO1A ASPH SMAD3 ARHGAP5 CAMTA1 GCLC DYNC1H1 SMYD3 PRKCA ARHGAP32 COG5 CDK6 FN1
SND1 ETNK1 PIK3C2A USP34 TCF7L2 IGF2BP2 SCAF11 MAGI2 TSC22D2 PARD3 AKAP9 PRELID2 RAB2A MCL1 NUP98 TANC2 ANXA2 ZNF609 GPC6 CANX RICTOR AHNAK ZBTB20 BIRC6 YTHDC1
WNK1 TTC17 EIF2S2 SEMA4B DCBLD2 ANKRD12 PUM2 TMSB10 FTL UBR5 CAMK2D SDK1 RPL34 DDX17 ELOF1 EHBP1 DLG1 MAGI3 HIF1A BBX GNPDA1 ARID4B FAM13A ESYT2 AKT3
RPS16 UBE2H GGNBP2 MARCHF6 TEAD1 GBE1 TXNIP RSL24D1 TBC1D8 NF1 HIVEP2 KCNMA1 NFIA PTPRF MARK3 CUX1 KIAA1958 VAPA CLINT1 RBPJ KIF5B KANSL1 SLTM PTPRK DIAPH1

Decreased expression (100):
CD55, PDE4D, DSCAM, RPS8, HSP90AB1, NKD1, SPAG9, LAMA4, PTMA, ITGB1, HSP90AA1, HNRNPC, RPS6, IGFBP3, JARID2, RAB7A, MACF1, TRIO, TPT1, PDLIM5, HNRNPA2B1, FNIP1, KTN1, PITPNC1, RPLP1,
ACTG1, AGAP1, ZCCHC7, PIBF1, HSP90B1, EPS8, CXCL8, SBF2, JMJD1C, RORA, ZNF292, HSPA5, MYCBP2, GOLGB1, UBE2K, VIM, FNDC3A, YWHAZ, RBM39, P4HB, STC1, ARID2, EXT1, SERPINE1, TM4SF1,
FBXW7, GPRC5A, FNDC3B, RSF1, MKLN1, NAP1L1, HNRNPD, HUWE1, BTBD9, USP53, ZSWIM6, SMC5, RAB10, VMP1, MT2A, CD2AP, PNRC1, WSB1, STAG2, ABI1, BAZ2A, CSNK2A2, ETFA, PACSIN2, ARGLU1,
USP3, SLC38A1, GPHN, DST, PAWR, AP1G1, KMT2C, PCCA, KDELR2, PKM, SENP6, GAPDH, TAF1D, VPS53, RPL26, PTK2, NFE2L2, PPIG, OSBPL8, WAC, SEC24B, P4HA1, TJP1, HDAC8, TMF1

Gene set: Zileuton_NCI-H596
Zileuton perturbation in NCI-H596 cell line (Tahoe Therapeutics)
